# Hcc1428 Lted Post Ligand GSE154058 2

Organism: Homo sapiens
Source: Enrichr library RNAseq Automatic GEO Signatures Human
Set type: genes differentially expressed between conditions of a GEO RNA-seq study

Up-regulated or higher (250):
ABCA1, ABCA12, ABCA4, ABCC11, ABCC5, ABCC9, ABTB3, AC073065.3, ACKR3, ACP6, ADAM32, ADHFE1, ADIRF, AFAP1L2, AGR2, AGTR1, AHNAK, ANK3, APEX2, AR, ARFGEF3, ARHGAP32, ARHGEF37, ASTN2, ATG16L1,
ATP9A, ATXN3, AVIL, B3GALT5, BAZ2B, BCAS1, BLNK, BTBD9, C14orf132, CA5B, CACNG8, CALCOCO1, CBLB, CCNG2, CD47, CD72, CDH13, CDKL5, CEACAM5, CEACAM6, CEMIP, CFLAR, CHD6, CHST1, CLMN,
CLU, CMTM7, CORO2A, CREB3L1, CREB3L2, CTA-351J1.1, CTD-2311M21.2, CTNND1, CTSA, CYB5R4, CYP1A1, CYP4B1, CYSLTR1, DCAF4, DDI2, DENND11, DEPP1, DNMBP, DPPA4, DRD5P2, DST, DYNC1H1, EDEM1, EHF, ENTPD5,
EP300, ERBB4, ERN1, ETV6, F7, FAM161B, FBXO32, FBXO48, FOXA1, FRK, FUT8, GAB1, GABRP, GON4L, GPRC5A, GRM4, GTF2IP4, HAS3, HBP1, HERC1, HGSNAT, HHLA1, HLA-DQA1, HMGCS2, HSPA5,
HTN1, HTR7P1, HUWE1, IL17RE, INTU, IRF6, IRGM, IRGQ, ITPR1, ITPRIPL2, KCNMA1, KDM4A, KHNYN, KIAA0319L, KIAA1217, KLF7, KLHL24, KMO, KMT2A, KMT2C, KPNA5, KYNU, LBX1, LIMD2, LIPH,
LPP, LRRK1, MACF1, MAGI1, MARF1, MB, MCCC2, MIA3, MIPOL1, MLPH, MPDZ, MR1, MRNIP, MROH7, MTRNR2L10, MTRNR2L11, MUC16, MYCBP2, MYO10, MYO1B, NBPF13P, NBPF19, NCOA3, NEDD4L, NEGR1,
NHSL2, NIBAN1, NOPCHAP1, NPNT, NUAK2, ODF2L, ORC4, PABIR2, PABIR3, PAPLN, PATJ, PBX1, PCDH9, PCDHA4, PIP, PLBD2, PLCH1, PLEKHH1, PLEKHM3, PLTP, PPFIBP2, PPIP5K1, PPP1R3E, PRKAB2, PRKCH,
RFX5, RIN2, RNF152, RNF213, RP11-111F16.2, RP11-123K3.4, RP11-153M7.3, RP11-308D16.2, RP11-468E2.4, RP11-47I22.4, RP11-574K11.31, RPAP2, SCNN1G, SIDT1, SLC12A2, SLC20A2, SLC35E3, SLC38A9, SLC4A8, SLC5A2, SLC7A8, SLC9A4, SLC9A7, SMAD2, SOCS2,
SOD2, SORL1, SPTLC2, SRARP, ST3GAL1, STAT2, STK33, SULT1B1, SYNE1, SYNPO, SYT17, SYTL2, TAB3, TBC1D8B, TCAF2, TCP11L2, TM4SF1, TM4SF18, TMEM150C, TMEM212, TMEM268, TMEM45A, TMEM63B, TMTC2, TNRC6B,
TP53INP1, TP53INP2, TRERF1, TRIM56, TRO, TRPT1, TSC22D3, TSHZ2, TTN, TXNIP, UBE2H, UBN2, UBR4, UCP2, UTRN, VPS13D, VPS45, VSIG10, YPEL2, ZFHX4, ZNF397, ZNF493, ZNF585B, ZNF704, ZNF80

Down-regulated or lower (250):
ATP5MG, ATAD3A, U2AF1, MCM6, GPX4, MAN1A1, DTL, IRS1, HNRNPAB, H2BC7, CISH, DHFR, MAPKAPK2, H3C15, RNF223, CCND1, CCNE1, TMPO, CAP2, H2BC8, CLSPN, ZNF724, PTGES3, NDUFAF2, FCMR,
TFF1, WDR76, PRIMA1, DHRS2, LIG1, GREB1, PCNA, UCK2, FANCG, OVCA2, RBM24, CDC25A, CKS2, H3C14, H4C11, TYMS, HES1, RASGRP1, SRSF7, ARGLU1, HMGN1, ZNF703, TPRKB, ELOVL5, PKIB,
RPP30, MRPL12, PLOD2, PGR, H2AC18, ELOVL2, EPAS1, NOP58, CCDC86, CDCA4, RRM2, FANCA, TICRR, SLBP, TMEM97, FAM111B, CDK1, SRPRB, SLC25A5, TRIP13, SLC40A1, CDCA7, FAM222A, MCM7, POLR1G,
MCM5, EXO1, H2BC15, THSD4, TCF19, FABP5, SERF2, HMGB1, PTGES, PGLYRP2, PA2G4, MCM2, CEP128, NEDD8-MDP1, ACTL6A, AEN, NKAIN1, HMGB2, NXPH3, GATA4, CTD-2331H12.8, ATP5PF, MYC, LMNB2, CDT1,
EIF2S1, SPINK13, H4C14, RP4-613B23.5, KRT13, ZNF107, COLGALT1, FGFBP2, WNT4, CYP2B7P, CDC45, CHAF1B, FKBP4, H4C3, ATAD2, H2BC5, EBP, H3C10, PNMA5, DNAJC9, DSCC1, EGR3, KCTD6, MAD2L1, ZNF367,
PPP2R2C, H2AC15, H4C2, CYP2S1, POLE3, C1QTNF6, TMEM64, H2BC26, TEDC2, MYBL1, H2BC12, MCM3, H2AC20, ABCE1, GPATCH4, TGIF2, YBEY, FAM184B, NPY1R, FEN1, RAD54B, IDI1, H2BC17, EFNA3, MASTL,
H2BC13, UNG, JUN, GFRA1, BIRC5, SUMO2, HASPIN, NSA2, H1-2, H2BC4, RFC4, RANBP1, TUBG1, SUB1, TPBG, UHRF1, CHAF1A, IL20, H2AC13, SNRPD3, H1-5, COPS9, HAUS1, KCNQ5, E2F2,
ID4, DBF4, DEK, IL24, PHLDA2, ETNK2, H2AC25, MFAP2, ZSCAN5A, SYTL4, ADAMTS15, THOC3, PSMC3IP, H2AC8, PDZK1, DPM1, ARRDC3, TXN, RP1-34B20.21, MALL, FKBP5, H2BC21, BRI3BP, PEG10, NECTIN1,
PAQR4, TACC3, SRSF2, H1-3, H4C5, ST8SIA6, RPS17, H2AC12, ZDHHC22, HSPB8, H2AX, PPIF, CCNE2, BLM, H4C8, H2AC17, E2F3, EGLN2, SIAH2, UBL3, GINS4, H2AC6, EIF4A1, MCM10, CDCA5,
TIAM1, RPL22L1, H3C2, RFC5, SRSF10, EIF1AX, HPRT1, KLF6, IGFBP4, ASNSD1, POLE2, CNN3, HPGD, H2BC10, RUNX1, H2BC9, H2AC16, ENDOD1, E2F1, H1-4, WDR62, CYB5B, SUSD3, RAD54L, PNP

Study: GSE154058
